Organism: Mus musculus
Source: Enrichr library RNAseq Automatic GEO Signatures Mouse
Set type: genes differentially expressed between conditions of a GEO RNA-seq study

Up-regulated or higher (250):
A630001G21Rik, Actr3, Adam10, Adgre5, Adrm1b, AI467606, Akna, Alox5ap, Ankrd44, Ap1g2, Apbb1ip, Aph1c, Apobr, Arhgap25, Arhgap30, Arhgap45, Arhgap9, Arhgdib, Arhgef1, Arpc1b, Arrdc1, Asah1, Atp13a2, Bambi-ps1, Batf,
BC028528, Bcl2a1b, Blnk, Btk, C1qb, C3ar1, Calhm2, Capn2, Card11, Card9, Ccdc88b, Ccl6, Cd14, Cd19, Cd200r4, Cd300a, Cd300lb, Cd37, Cd40, Cd48, Cd53, Cd68, Cd74, Cd79a, Cd79b,
Cd84, Clec7a, Coro1a, Coro1c, Cotl1, Crip1, Crlf3, Ctsb, Ctsd, Ctss, Cyba, Cybb, Cyfip1, Cyrib, Cysltr1, Cyth4, Dennd4b, Dnase1l1, Dock2, Dok3, Emilin2, Evi2a, Ezr, Fam111a, Fcer1g,
Fcgr3, Fermt3, Fes, Fgd3, Fli1, Galc, Gba1, Gfi1b, Gla, Glb1, Gm10076, Gm12191, GM14548, Gmip, Gnai2, Gnpda1, Gpr132, Gpr35, Gpsm3, Gramd4, Grk2, Gvin4, H2-DMb2, Hacd4, Hcls1,
Hexa, Hpcal1, Hps3, Hvcn1, Ifi209, Ifi30, Ifitm6, Ifngr1, Igkv17-127, Ikzf1, Il10ra, Il16, Il21r, Il2rg, Inpp5d, Irag2, Irf8, Itgam, Itgb2, Itgb7, Kctd12, Mpp1, Klf2, Klk1b11, Laptm5,
Lfng, Lgals3, Lilrb4a, Lilrb4b, Lpxn, Lrch4, Ltb, Ly9, Lyl1, Lyn, Lyz2, Map4k1, Mcoln2, Mfsd12, Mknk1, Mndal, Mob1a, Mrpl23-ps1, Ms4a1, Ms4a8a, Psap, Myadm, Myo1f, Myo1g, Myo9b,
Napsa, Nbeal2, Ncf1, Ncf2, Ncf4, Nckap1l, Neurl3, Nfam1, Nfkb1, Nfkbie, Npc2, Nras, Nrros, Ostf1, P2rx7, P2ry10b, Padi4, Peds1, Pik3cd, Pik3r5, Pirb, Plcg2, Pld4, Plek, Ppfia4,
Prex1, Prr13, Cap1, Pstpip1, Ptafr, Tep1, Ptpn1, Ptpn18, Ptprc, Ptpre, Pycard, Rac2, Rap1b, Rasa3, Rbpj, Rcsd1, Rgl1, Rhoa, Rhog, Rilpl2, Rassf4, Rinl, Ripor2, Rpl31-ps8, Rps27rt,
Saa3, Samhd1, Samsn1, Sash3, Selplg, Septin11, Slamf7, Slc11a1, Slc28a2, Slc61a1, Slfn2, Snx20, Snx5, Sp100, Sp110, Sp140, Specc1, Spib, Sri, Stk10, Stk17b, Rp2, Stk4, Syk, Tagln2,
Tbxas1, Tgfb1, Ticam2, Tlr13, Tlr4, Tlr7, Tlr8, Tm6sf1, Tmc8, Tmem106a, Tmsb10b, Tmsb4x, Tnfaip8l2, Tnfsf12, Tnfsfm13, Trem2, Tyrobp, Uba52rt, Ubash3b, Unc13d, Unc93b1, Vsir, Was, Wdfy4, Zyx

Down-regulated or lower (250):
Abhd3, Abhd6, AC245272.1, Acadsb, Acbd4, Acer2, Aco2, Adam23, Adcy6, Adgrf5, Adgrl2, Agpat2, Agtr1a, Aifm1, Aifm3, Alas1, Amer2, Aox1, Apoo, Arhgap29, Arhgap32, Arhgef15, Arvcf, Atp9a, Auh,
Avpi1, Bace2, Bcar1, Bend7, Bmpr1a, Bok, C2, Ca3, Ccdc159, Ccn1, Ccnd1, Cd1d1, Cd59a, Cd81, Cdc42bpa, Cdc42ep1, Cdh5, Cdip1, Cep170b, Cfl2, Chac1, Chic1, Chpt1, Chrd, Chrna4,
Cibar1, Clcn2, Clpb, Clpp, Cmtm4, Cnn3, Col13a1, Copz2, Coq10b, Cry2, Csrp2, Cul4a, Cyb5b, Cyp4b1, Cyyr1, D630045J12Rik, Dcaf12l1, Dcn, Dennd2b, Deptor, Dlc1, Dmd, Dnajb4, Dock6, Dst,
Dynll2, Efna5, Egfl7, Egr1, Ehbp1, Ehd3, Elovl6, Epha7, Ephb4, Esam, Etfrf1, Fads1, Fads2, Fam13a, Fam171a2, Fam241b, Fasn, Fgd5, Fitm2, Flrt1, Flt4, Frk, Gatd3a, Ghitm, Gja4,
Gkap1, Glrx5, Gm10145, Gm13341, Gm13690, Gm28661, Gm5859, Gna11, Gnl3, Golim4, Gpam, Gpc4, Gpd1, Gpihbp1, Gstk1, Gstm2, Hacd3, Hes1, Hspa9, Ifit3, Ifit3b, Inhbb, Ivd, Khdrbs3, Klhdc8b,
Lama1, Dld, Lgr4, LHFP, Lias, Lrp3, Lrrc24, Lsm6, Mccc1, Mecr, Mfn2, Mical3, Mims1, Mnmip1, Mpdz, Ms4a4d, mt-Atp6, mt-Cytb, mt-Nd1, mt-Nd2, mt-Nd3, mt-Nd4, mt-Nd4l, mt-Nd5, mt-Nd6,
Mtrnr2l7, Myct1, Nckap1, Ndufa12, Ndufs2, Nectin2, Nedd4, Nfia, Nfib, Nnt, Nr2f2, Nup62cl, Ociad2, Id3, Ormdl3, Pacsin3, Pald1, Papln, Parva, Pcx, Pdha1, Pfdn2, Phb1, Phldb2, Pim3,
Pla2r1, Plac9, Plpp3, Plvap, Plxnb1, Pm20d2, Ppp2r3a, Prelp, Prlr, Ptcd3, Ptch1, Pth1r, Ptp4a1, Ptprd, Ptprg, Rapgef4, Rbfox2, Rhobtb3, Rmdn2, Robo4, Ror1, Rpl36a-ps1, Rpl36a-ps3, Rtkn, Ryk,
S100a16, Sec61g, Sec61g-ps2, Selenok-ps8, Septin4, Sp5, Sil1, Skp1, Slc22a3, Slc43a3, Smoc1, Snap47, Sntb1, Sorbs2, Sox17, Sprn, Spry4, Sra1, Srpx2, Svip, Syt1, Syt9, Tanc1, Tcf24, Thrb,
Timcc, Timm17a, Tjp1, Tm4sf1, Tmem53, Tob1, Tom1l1, Tpbgl, Trmt9b, Trp53inp2, Tspan7, Txnrd2, Uqcc1, Uqcr10, Vldlr, Vsig2, Wasf1, Wwc1, Wwtr1, Yap1, Yes1, Zbtb20, Zfhx4, Zfyve9, Znrf3

Gene set: Impact Liver-Specific Dhcr24 Gene GSE146524 1
Study: GSE146524
